Gene list: CPC018 PHH 24H-apigenin triacetate-10.0
Species: Homo sapiens
Database: Enrichr library LINCS L1000 Chem Pert
Set type: genes differentially expressed after treatment with a drug or compound
Resource: https://clue.io/

Up-regulated or higher (33):
BBIP1, CDC40, COL4A3, DNAI2, DNAJB1, FASTKD5, GAPDH, IFT74, IGHMBP2, IPO7, LIMCH1, LONP2, MVB12B, MYO10, NR4A3, NUS1P3, POLR1HASP, RECK, SNAPC3, SYTL2, UTP25, ZNF839, ZNF84, ZNF93, ZNHIT1,
ZNRF4, ZP2, ZPBP, ZRSR2, ZSCAN12, ZSCAN16, ZYX, ZZEF1

Down-regulated or lower (51):
ABHD2, AFF1, AKTIP, ALDH7A1, ANK2, ANKRD12, ARHGEF7, ASB4, ATP2A2, ATP6V0C, BDH2, BLNK, BUB1, C6orf62, CASP2, CD55, CD7, CD81, CDC14A, CLN3, COPZ2, CRB1, CXCR3, DAAM2, DNAJC6,
DNASE2, DUSP3, EIF1AX, ELF5, ELK1, EPB41L1, FAM163A, FGA, FRZB, GFAP, H2AC11, LOC644450, METRN, NREP, PIK3C2B, PIN1, POLE2, PTGDR, RAI14, RRN3, SGF29, STAT5B, TMCO1, VIPAS39, XK,
ZDHHC6
